Gene list: Liver RNA M22 Module (Darkgreen) PMID26900923
Species: Mus musculus
Database: Enrichr library HDSigDB Mouse 2021
Study: PMID:26900923
Set type: gene signatures collected for Huntington's disease research
Resource: https://www.hdinhd.org/

Genes (516):
Tle5, Mtch2, Mcee, Hagh, Katna1, Gnas, Chchd3, Mrpl55, Mrpl49, Mrps14, Pcbd2, Gstm2, Mief2, Tyms, Mrpl53, Syce2, Mrpl17, Mrpl30, Sem1, Cdk5, Lancl1, Prpf19, Nol7, Tomm7, Maip1,
Bst2, Sugt1, Ptpmt1, Wdr4, Fmc1, Eif3k, Mrpl12, Srp14, Psmb1, Ddx28, Idh3b, Ndufa13, Snrnp27, Cwc15, Rab2a, Tmem126a, Ola1, Mrpl51, Agt, Uqcrc2, Atox1, Phax, Hsbp1, Med6, Glrx5,
Wbp1, Cox5a, Dynlrb1, Pmpcb, Cope, Polr2f, Cnih1, Magoh, Alg5, Psma7, Tbca, Mtres1, Capns1, Bccip, Psmb2, Chmp2a, Sdhb, Alad, Sra1, Rnh1, Mthfs, Gtf2h5, Coa8, Tmem222, Arpc1a,
Timm17b, Washc3, Spag7, Polr2j, Commd1, Rundc3a, Cfdp1, Azgp1, Timm13, C1qbp, Get4, Cfl1, Cyc1, Echdc2, Tmem208, Ndufb10, Mrpl13, Ufc1, Zcchc7, Htra2, Ndufa1, Mrps28, Dbi, Ndufc1, Taldo1,
Slc25a39, Mrps24, Wdr83os, Idnk, Rpl36al, Clybl, Dmac1, Cycs, Bloc1s1, Atraid, Snrpe, Txnl1, Spcs1, Ramacl, Swi5, Rrp1, Tarbp2, Etfa, Ost4, U2af2, Mrpl11, Puf60, Txnl4b, Naxe, Coa3,
Avpi1, Aarsd1, Rab1b, Rcc1l, Suclg1, Ndufb8, Nlrp6, Ciao1, Cox16, Atp5pb, Emg1, Mrpl57, Sub1, Ahcyl1, Abhd11, Mrps34, Prdx1, Naxd, Apip, Gnptg, Vamp8, Mrpl22, Mrpl14, Dcdc2b, Tsacc,
Parl, Mkks, Ndufa12, Ergic3, Tmem135, Tomm6, Nmt1, Vti1b, Dad1, Pbp2, Banf1, Lage3, Ccdc124, Ndufaf2, Chmp1a, Commd6, Ranbp1, Dnajc15, Mrpl45, Ndufa2, Lonp1, Fth1, Apool, Hcfc1r1, Pet100,
Nt5dc1, Scrn2, Slc25a5, F10, Ndufs8, Ebag9, Nfu1, Micos13, Psma6, Babam1, Dut, Irf3, Rnf5, Prdx2, Rps23, Mrpl24, C8g, Prodh2, Ssna1, Mgst1, Mrpl28, Ndufs2, Mettl9, Pdrg1, Psme2,
Snapc5, Pradc1, Fis1, Churc1, Cdhr5, Rpl15, Pgk1, Ttc32, Bola3, Apoc1, Atp6v1f, Gadd45gip1, Hypk, Mdh1, Npm3, Ndufa3, Chchd1, Uqcr10, Cmss1, Mrpl1, Ndufa9, Laptm4a, Sdhc, Clk4, Fxyd1,
Msra, Smim26, Lamtor4, Cbr4, Emc3, Snrnp25, Mrps21, Mrpl15, Apmap, Drg1, Eif3i, Pfdn1, Iah1, Grpel1, Selenof, Pdap1, Tmco1, Bola2, Tmem205, Brk1, Ttr, Psma2, Bcap31, Ccnh, Nedd8,
Vkorc1, Ndufa5, Sirt4, Sigirr, Ndufa8, Gabarap, Ssr4, Mtg1, Coa6, Phyh, Cox17, Llph, Mrfap1, Cript, Ppil2, Rbm39, Mien1, Tomm40, Gstk1, Stk11, Ap2s1, Slirp, Kdelr1, Exosc3, Ssbp1,
Copz1, Proc, Eif5a, Naa38, Micos10, Mrps7, Clk3, Dedd, Rnpepl1, Pqbp1, Mrps25, Mrpl37, Brms1, Msrb1, Myg1, Smpd2, Psmg1, Dpy30, Tspan31, Polr1c, Naa10, Znhit1, Vma21, Clec2f, Uqcrfs1,
Mrps15, Gcsh, Rab24, Smu1, Ndufs7, Cox5b, Czib, Nudt8, Mycbp, Mrpl58, Vps29, Cox6c, Tsr3, Sap18, Mrrf, Mrpl43, Krtcap2, Park7, Anapc15-ps, Pex11b, Aamp, Cops7a, Capzb, Bcas2, Prkcsh,
Timm8b, Ncaph2, Apoc2l, C1d, Uqcrh, Cox7b, Apoc4, Ndufv2, Fastk, Cuta, Ndufb7, Ecsit, Rfc2, Coq9, Zdhhc12, Psmb7, Use1, Rbis, Macroh2a1, Pgam1, Impa1, Rpl29, Coxfa4, Mrpl41, Prdx5,
Ngrn, Ss18l2, Mrpl50, Aurkaip1, Lamtor2, Cops6, Morn2, Apoc3, Mrpl33, Ptrh2, Surf1, Ndufb6, Ubl5, Dhodh, Timm50, Clpp, Psmb4, Ndufa10, Zfpl1, Hnrnpa3, Ndufa7, Hmbs, Cox7a2, Ppie, Phpt1,
Ciao2a, Eef1d, Pomp, Smyd2, Selenow, Ddrgk1, Pop5, Elof1, Dync1i2, Bbip1, Arfrp1, Rida, Selenok, Mrps18c, Fndc4, Etfb, Prrg2, Pfdn2, Emc4, Pkig, Mrpl42, Ndufv1, Tmem160, Coq2, Anapc13,
Ndufs4, Gcgr, Mrpl2, Psme3ip1, Nabp2, Sdhaf4, Slc46a1, Sdsl, Dctn3, Arpc5, Metap1d, Tm2d2, Cdk10, Ndufv3, Gchfr, Arpc3, Mrpl21, Nme1, Cops9, Acp1, Ppa2, Vps25, Coq6, Gfus, Nop9,
Ghitm, Rps6, Rnf181, Cops5, Hsd17b10, Spg7, Cstb, R3hdm4, Cox6b1, Emc2, Mrpl35, Dnajc4, Dpcd, Mtif3, Fkbp8, Ndufb9, Mcts1, Uqcc2, Thyn1, Cuedc2, Actr10, Edf1, Ddt, Akr1a1, Csnk2a1,
Uqcrc1, Immp2l, Chmp5, Txn2, Mecr, Stx8, Mea1, Glod4, Tmem242, Antkmt, Erh, S100a13, Tmbim4, Fkbp2, Glmp, Ndufb3, Mrps18a, Nudt6, Ntan1, Hint2, Urod, Arl3, Chchd6, Rbks, Psmb5,
Stoml2, Tmem147, Acads, Slc25a3, Bag1, Fdxr, Naprt, Mtx1, Nudt14, Nhp2, Mrpl32, Rpl27a, Tatdn1, Sharpin, Skp1, Cibar1, Mdh2, Spint2, S100a1, Fhit, Ndufa11, Uxt, Mrpl48, F2, Aamdc,
Ndufb5, Fibp, Exosc5, Ciao3, Psmb6, Isy1, Psma4, Stard10, Klhdc9, Phkg2, Ndufc2, Higd2a, Sil1, Acyp1, Cox4i1, Pfdn6
